Organism: Homo sapiens
Source: Harmonizome dataset Tahoe Therapeutics Tahoe 100M Perturbation Atlas
Set type: drug perturbation
Association: gene-drug perturbation associations by differential expression of gene following drug perturbation
Measurement: gene expression by RNA-seq

Increased expression (100):
FN1 POTEF GAPDH KRT7 ACTG1 HSP90AA1 CCND1 HSP90AB1 DCBLD2 EEF2 BHLHE40 YWHAZ RACK1 PABPC1 ASPH ZFP36L1 TRIO SAMD4A MAL2 EEF1A1 TM4SF1 HNRNPA1 USP3 ALCAM KCNQ5
CALM2 FXR1 DHX15 ITGA2 ASAP1 ANXA2 ZSWIM6 PLAU PGK1 PCBP2 DST YWHAE ADAM9 RPL34 PAPOLA SVIL S100A6 EEF1G AREG NR3C1 PLEC SCEL SDC4 CAV1 CXCL8
CTNNA1 SLC38A1 SGMS2 AHNAK CSDE1 PALM2AKAP2 RNASE1 NUP58 CDC73 CTSB MYH9 MBNL1 ZFAND3 MSN EIF4G1 HSPA8 LMO7 SCD CCT5 EGR1 S100A10 TBL1XR1 APP ATP1B1 UBE2E2
NFKBIA DEK CELF2 EIF4G2 DENND4A HMGA1 ITGB1 APLP2 ZBTB20 FTH1 CRABP2 KPNB1 BNIP3L RPS2 RPL27A CAPZA2 RPS20 BTBD7 RPL14 IFIT2 LAMC1 NEDD4L MAP4K5 SLC6A14 ACTN4

Decreased expression (100):
NDRG1, HSP90B1, FAM13A, FTL, ERO1A, PLOD2, GOLGA4, PTMA, GFPT1, GBE1, P4HA1, FBXO32, MDM2, ACBD3, SLC5A3, NPEPPS, PJA2, IGFBP3, RSRC2, SEC31A, IFI16, PARP14, DTNA, RBPJ, IFI27,
RBM25, FNDC3B, BASP1, AP3B1, OSBPL3, SEC23A, OGA, TNFRSF10D, HIF1A, PLAUR, BIRC6, ARRDC3, MAP4K3, PPP2R5E, HSPA5, TPT1, DSCAM, RALA, UPP1, SLMAP, WSB1, NKTR, FAM3C, ARID4B, GPRC5A,
FAM162A, CDKAL1, VEZT, KMT2C, LIMCH1, BBX, MRPS6, SMURF1, ARL6IP1, NAV2, SLC2A3, COPA, ATP11B, KDM3A, TMEM263, RPLP2, KLF7, ITCH, COXFA4L3, NEMF, IFIH1, G2E3, CCNY, MYO1E, B4GALT5,
PAG1, TMF1, STAT1, MGAT5, RPS19, DLG1, CLIP4, KLHL24, ZMYM2, NDFIP1, SRPK2, KDM5B, BRWD1, SEMA4B, AFDN, TM9SF3, TMEM41B, CTNND1, RPL9, FBXO34, BRWD3, HLA-B, NRIP1, CD109, EGLN1

Gene set: Benproperine (phosphate)_NCI-H2347
Benproperine (phosphate) perturbation in NCI-H2347 cell line (Tahoe Therapeutics)
